Gene set: GSE153222 FatDiet 4Wks Mm Liver
Species: Homo sapiens
Database: Enrichr library Diabetes Perturbations GEO 2022
Study: GSE153222
Set type: genes differentially expressed in disease samples or models against controls
Resource: https://appyters.maayanlab.cloud/#/Gene_Expression_T2D_Signatures

Up-regulated or higher (170):
RNF207, RASL10B, MIOX, KIF9, SLC13A2, ACOD1, DNAAF1, NIPAL1, CDHR2, TNFAIP6, SYCP2L, TRIB3, NXPH3, GADD45B, ATP6V0D2, ST18, LY6G5B, SPACA9, SYNE4, SDCBP2, SORCS3, DNAH1, CSN3, AOC3, SLC9A2,
SCN4B, SAA1, TMEM132B, SFTPD, PCSK1, PDZK1IP1, CD6, TUBB2B, LGI3, TNNT1, F2RL3, NPAS2, EFCAB11, GAL3ST1, CD164L2, ORM2, SIT1, TRPM8, CCNE1, TMPRSS4, SLC8A2, SYNGR4, SCG5, RIPPLY1, RETN,
GEMIN4, GSTA1, PAPPA, TSKS, ALX4, CSPG4, KNSTRN, CCDC180, NQO1, SEMA3G, TUBA8, GPR171, ADAM11, PPY, INHA, SFRP5, UGT1A10, SLC7A4, FBP2, MEOX1, EYA2, HAMP, S100B, UNC79, EGR1,
CYTL1, LCN2, ATP13A5, RGS14, SLC29A4, ANGPT4, CORIN, VWA3B, ACSBG1, A4GNT, VDR, SCN8A, SLC15A5, ORM1, DPYSL4, ASB14, VILL, MMRN1, CUX2, CCL17, RASSF9, BHLHA15, FFAR4, PRTN3, HSBP1L1,
PRKD1, GLI1, G6PC2, PPP1R42, NAT8, RGSL1, KCNMB4, ITGA2, FFAR2, HHIPL2, MOGAT2, SCN9A, CHRNE, CENPM, ZCWPW2, RAB25, SAA2, RIMS2, SRGAP3, RAET1E, FSD1, RAD51B, FMO3, PSMA8, SPEF2,
CCDC136, RND2, DYNLRB2, SLC26A8, LMO1, XRRA1, CABP2, SPINK1, LRRC4B, PTPRN2, MMP7, GSTM3, PTGDS, CYP26A1, FBXO16, RAB26, TM4SF5, SLC25A31, MVD, TOX2, ENTPD3, MELK, ABCC8, SERPINB10, CD9,
AOC1, SNCA, FABP5, FBXO15, TMEM52, JPH2, PRSS2, ISYNA1, UGT1A9, MYOM3, DNAH3, GSTA2, ME1, SPATC1, MTFR2, DOK7, TRIP13, ALOX15, KCNH2, UCN3

Down-regulated or lower (176):
ABCD2, ACTN3, ADAM21, ADGRV1, AIPL1, AKAP14, ANGPT1, ANO5, APLN, APLNR, ASF1B, B3GALT5, B4GALNT4, BEND6, BMX, CACNB2, CCDC146, CCDC158, CCDC74A, CCDC89, CCL7, CCR10, CD160, CD226, CDH23,
CDHR4, CEP290, CES4A, CFAP57, CFAP69, CIMIP2B, CLEC4E, CLEC5A, CLSPN, COLEC10, COX6A2, CRB1, CXCL2, CYP7A1, CYSLTR1, DCSTAMP, DHH, DLG2, DMRTA1, DNAH12, DNAJB7, EDAR, EID3, EPHA3, EPS8,
ESM1, ETV1, FABP1, FABP2, FAM13C, FAM181A, FBXO47, FGF18, FKBP1B, FLRT3, FOXO6, FUT1, FUT7, FXYD2, GABRA3, GABRD, GABRQ, GABRR2, GCK, GIMAP8, GIPC3, GPR141, GRHL3, HAPLN3, HAVCR2,
HCAR1, HGF, HOXC5, HPCA, HPDL, HRH1, HSD17B6, ICOS, IFIT2, INPP4B, IZUMO1, KATNAL2, KBTBD12, KCNJ2, KDM4D, KIF20B, KLHL29, KLHL33, KLHL4, KRT23, KRT80, L3MBTL1, LPAR3, LRRC18, LRRC31,
LRRC4C, LVRN, LYPD6, LYPD6B, MAGI2, MAMDC2, MAS1, MMP27, MNDA, MRC1, MUC2, NETO2, NNAT, NOL4, NPHP4, NPTX1, NRG3, OBSCN, OGN, ONECUT1, P2RX5, PACSIN1, PARM1, PARPBP, PCDH20,
PCDHB11, PCDHB12, PCDHB7, PCDHGA1, PCDHGA11, PCDHGA3, PCDHGA9, PCDHGB6, PCDHGB7, POF1B, POMC, PPM1E, PPM1N, PRKG1, PRSS41, PRSS55, RELN, RFX8, RGS5, RNF17, RNF180, SELE, SEMA3D, SERPINA7, SERPINA9,
SFMBT2, SH2D4B, SHISA3, SHISA6, SHISA7, SHISA9, SLC15A2, SLC26A4, SLC39A12, SLC8A1, SLFN5, SPATA3, SPTA1, SREBF1, STRC, SVOPL, TEX9, TLR8, TMEM156, TMEM169, TMIGD1, TRIM15, ULBP1, UPRT, VAX2,
WIF1
